Gene list: NFYC
Species: Homo sapiens
Database: Harmonizome dataset CM4AI KOLF21J CRISPRi Gene Perturbation Atlas
Description: nuclear transcription factor Y, gamma. This gene encodes one subunit of a trimeric complex forming a highly conserved transcription factor that binds with high specificity to CCAAT motifs in the promoters of a variety of genes. The encoded protein, subunit C, forms a tight dimer with the B subunit, a prerequisite for subunit A association. The resulting trimer binds to DNA with high specificity and affinity. Subunits B and C each contain a histone-like motif. Multiple transcript variants encoding different isoforms have been found for this gene. [provided by RefSeq, Dec 2008] (NCBI Entrez Gene Database, 4802)
Set type: gene perturbation
Association: gene-gene perturbation associations by differential expression of gene A following perturbation of gene B
Measurement: gene expression by RNA-seq

Increased expression (296):
A4GALT, CACNA1I, GDNF, SFXN3, TNFSF13, GPR26, KCNRG, RFPL3, CA3, CYP1B1, ABCG5, C1orf146, UBA7, LRRC56, FRMD1, ALOX15, HEATR9, SPAM1, EGFL6, ZEB2, CELA3A, ATXN7L2, SOX18, SERPINE3, SERPINE1,
PGBDF, UPB1, GLRA3, GPR183, ATAD3C, RAMP1, PANO1, SGCZ, SMCO1, CYP4B1, RHOV, WFDC13, CLEC2L, OTX1, GPD1, GALNT5, SLC10A6, TMEM132C, RLN1, S100A1, CRYGA, MMP28, AVP, PGBD4, SPHK1,
ATP1A4, ETV2, MYL3, SPON2, SERTM1, IL17D, SLC26A7, TMEM278, DUSP7, SLC2A5, PROX1, PROZ, TMEM196, FCMR, CMKLR1, HTR3B, GATA6, HSH2D, MUC3A, TAS1R2, RHCG, LDB3, HSFX4, THSD8, TMT1B,
ACP7, FYB2, SMIM38, STYXL2, EFNB1, ST6GALNAC2, GPX2, FKBP9, CLDN14, ARHGAP15, GTSF1, PCDHB16, OASL, CES3, USH1G, TCP11L2, NRN1, NTRK1, ABCC3, INHBC, ASB15, SLC6A2, ADAMTS4, CCDC13, IRF7,
BARX1, CCDC121, ZNF570, MSX2, ULBP3, LDHAL6A, MEOX2, ANXA10, FCER2, SCN10A, IL31RA, THPO, SLC26A8, CLNK, PKLR, KLF5, INHA, TMEM204, SPINK9, EPGN, NIPAL4, C22orf42, ANKFN1, IL40, KISS1,
CER1, CTAGE4, KCNS1, LYG1, ACE, DCAF12L1, PCDHGB6, IL17REL, FNDC8, ZNF132, SMKR1, ZNF703, OXGR1, CLDN34, DQX1, PCDHA11, KLK2, MUC7, EFCC1, KLHL10, CITED1, SPATA16, EXD1, BCL3, WNT2,
C22orf31, LRRC26, GALNTL5, OR52N2, CALY, PFN4, TM4SF18, HK3, LRP2, BSPH1, SLC4A1, RBM24, OR4D1, HSD11B1, CD27, LYPD1, TCAP, CCNI2, ITGA8, CIDEA, SLITRK1, CYP7B1, GRAPL, EPN3, VWC2,
C9orf57, PYGM, IFI16, AQP1, CYP2J2, COL22A1, KCNJ11, POTEJ, CARD6, MT1M, ROM1, ADGRF5, ANGPTL7, SLC24A5, PTGDR, PRSS50, TEX38, NUTM2A, GPR17, WDR72, POU5F2, PRSS53, C17orf78, ECM1, BATF2,
MLLT11, BLMH, PHKG1, PPM1J, TRIM54, MRPS9, P4HA3, NUDCD2, PRPF3, PHYH, SPG21, COL6A3, POLR1G, CDH15, PUS7, PDE11A, RARB, MANBA, MPG, LRCH2, MELK, PPARGC1A, MPPED1, ARHGDIG, LRRC8C,
ZNF227, SLC35D2, NETO1, DHX57, PDE4B, AKAP19, RABAC1, PANX2, JAG2, CFAP52, HSPA5, POLR2C, ATP5F1C, JUND, PUS7L, RPS3A, GSK3B, CDH7, TIMM22, DNAJC3, MAEA, TMEM163, OGFOD3, PSMB3, SAR1B,
SLC9C1, DDX59, NXPH2, ENO1, PMPCA, S100A13, PHF5A, SSBP4, HAX1, CD24, OSGIN2, CYB5D1, PRDX1, BRD3OS, CNRIP1, H3C4, SNCB, UQCRHL, PIWIL4, BCHE, ZBTB45, PATZ1, PPP4R2, ZNF462, RPS18,
EIF4E3, CA11, RAB34, POLR2L, PCBD1, RPS8, COL10A1, PNRC2, ATP5MF, CINP, MASTL, PSMB2, DPY19L1, MRPS33, CCP110, POU2F2, XXYLT1, NFYB, BMP6, PCGF6, NAPEPLD

Decreased expression (120):
PHIP FOXB1 PF4 C5 ZFP30 TMEM92 INSC ACBD7 ADPRM CPE SLC9A9 MUC16 TESK1 DCHS2 MAFA DCST2 LCA5L NRG4 FAAP24 RASSF6 ABCA2 LPIN3 SPINK13 GUCY1A2 ZNF25
REC114 TMIE C5orf58 PTPRQ MTNR1A ASIC1 C1orf53 CSF1 CCDC62 NINJ2 SPDYE17 ENTPD2 PLD6 PDCD1LG2 DES IGFBP5 DHFR2 CFAP73 JHY MAN2A2 CKMT2 INSL3 LRRC27 CCL28 ASTE1
TRIM34 SDCBP2 NATD1 LYPD3 PRPF8 SLFNL1 LGI2 INPP5E GM2A MYCN LRRC37A DECR2 TMOD2 HSD17B11 CCDC92B ATAD3A ETV1 NRBP1 ADAMTS7 ZNF606 LHFPL5 EIF4G2 CSAD C2 C1QTNF4
DYNLT5 CCDC191 ECSIT MB21D2 DUSP19 GALNT11 C1GALT1C1 CALCRL SDR42E1 GHR SYNE2 SLC25A32 PTPA LRRC41 MMP17 MOXD1 NANP REDIC1 SEMA4B ARRDC3 OGFOD2 SLC25A48 NME6 DCAF1 TRIB1
KLF12 SHB PLTP TVP23B DDX23 TRIM65 RAB37 GMCL1 DIPK2A SMAD3 CASK TEX15 SURF1 UBE2Q2 AFAP1L2 CHN1 PLAUR TBXAS1 TAGLN3 ST6GAL2
